PXDN
Homo sapiens, CM4AI KOLF21J CRISPRi Gene Perturbation Atlas, Harmonizome

Up-regulated genes (224):
ABCA4, ABCG4, ACOT12, ADAD2, ADGB, AIPL1, ALDH3A1, ALLC, ANKS4B, ARPC1B, ARRDC3, ASB10, ATOH7, ATP2B3, ATP5F1D, ATRX, BARHL2, BHLHA9, C18orf63, C1orf232, C7orf57, CAMP, CAPNS2, CASQ1, CCDC102B,
CCDC27, CCDC66, CCR9, CD19, CD68, CD8A, CFAP65, CFAP97D1, CFB, CHRD, CIMIP3, CSHL1, CYP4A22, DBX2, DDX53, DEFB109B, DGUOK, DLX5, DMBX1, DPEP2, DPY19L1, DYNLT1, EDF1, EPN3, ERVFRD-1,
ERVW-1, EXOC3L4, FAM228A, FAM90A11, FGD6, FGF17, FGF20, FGF7, FREY1, FRMD7, FRS2, GALNTL5, GAPDHS, GATA1, GBP2, GIMAP1, GMNC, GNAI2, GPAT2, GPBAR1, GPR62, GPR75, GPX5, GRK7, GUCA1C,
GYS2, H2BC12L, HBE1, HES2, HLX, HMX1, HNMT, HS3ST6, HTRA2, IFNK, IGFBP6, IRAG2, KCND3, KCNJ1, KCNJ15, KIAA1191, KISS1, KLRF2, KRTAP12-1, LBX2, LGALS4, LILRA6, LMO3, LOC102724877, LOC124903372,
LPO, LRP8, LRRC25, LRRC53, LRRC61, LVRN, MAJIN, MAL, MAN2C1, MAS1, MCM6, METTL21C, MINK1, MIXL1, MLC1, MPIG6B, MST1R, MYOZ2, MZB1, NACA2, NDUFB7, NHLRC1, NMUR2, NPFFR2, NRSN1,
NTN5, OLIG3, OR2AJ1, OR51B5, OR56B1, OR6F1, OR8J1, PCDHGB1, PCDHGB2, PCDHGB5, PCP2, PDC, PHACTR3, PLEKHG7, PLIN1, PLN, PLXNA3, PNMA6F, PPP1R27, PRH2, PRRC2A, PRSS21, PTGS2, PTP4A1, PUDP,
RAB5B, RAB8B, RAD54L, RCL1, REEP5, REN, RERGL, RGR, RHOJ, RPL18, RPL22L1, RPS3, S100A1, SCNN1G, SEC61B, SERPINB11, SFRP1, SIT1, SLC18A3, SLC22A7, SLC2A2, SLC36A3, SLC38A1, SLX1B, SNAI2,
SOWAHB, SOX3, SPINT3, SPP2, SRL, ST18, STT3B, STX11, TAS2R46, TBC1D3L, TCHH, TDRD6, TEKT1, TG, TGFBR3L, THAP3, TJAP1, TMEM156, TMEM200B, TMEM215, TMIGD3, TMPRSS3, TNFRSF11B, TNFRSF19, TNFRSF4,
TNFSF8, TNNI2, TOR2A, TRIM67, TRPM2, TSPYL1, TYRP1, UCP1, UGT1A6, UMOD, UPF3A, VXN, WDSUB1, XKRX, XPNPEP2, ZC3H11B, ZC3H11D, ZFYVE27, ZNF132, ZNF609, ZNF662, ZNF726, ZSCAN4, ZSWIM2
